# tacrolimus

Organism: Homo sapiens
Source: DSigDB
Evidence: expression signature from Connectivity Map microarrays

Down in MCF7 cells (1):
- LINC00273 (long independently transcribed non-coding RNA 273)
